Alternative Splicing Cdk13 Thz531 GSE141372 1
Homo sapiens, Enrichr library RNAseq Automatic GEO Signatures Human

Study: GSE141372
Set type: genes differentially expressed between conditions of a GEO RNA-seq study

Up-regulated or higher (250):
TBC1D9B, LDAH, TIFAB, ZNF585B, SLC38A12, TRMT13, MYO19, GOLGA3, UNC93B1, HIP1, DUS2, CASP8AP2, OSGEPL1, ZNF875, RASSF2, EEF1AKMT1, ZNF594, MS4A4A, CREBL2, CH507-9B2.9, DENND10, LARP4, BRCA1, STEAP3, NMNAT1,
SLC38A9, S100PBP, RAD51D, NAIP, ZNF189, CBX6, PKD2, CCDC18, ATPSCKMT, TCAF1, COA4, ABHD18, SFMBT2, HDAC4, LGALS12, ZNF37A, PUS7L, ZKSCAN3, ZNF8, PTPN6, BCL11A, ZBTB48, ZNF629, P2RY8, STOX2,
ORAI3, DRC4, PARP9, DDX60, NMRAL1, TOE1, DCP1B, MAVS, SLX4, ZNF619, SYK, HVCN1, PPM1F, KIAA1143, ZSWIM3, ANKLE1, AARS2, DTX3L, DFFA, GK, GBGT1, RPAP1, ZWILCH, ZBTB37, ADAP1,
ZNF100, MUM1, ERLIN2, C11orf21, SLC33A1, ZNF641, ZNF680, MLX, OAS1, FADD, FBXW10B, INTS2, TUBD1, SLC9A8, PTCD2, DENND4B, ZER1, MR1, LTAP1, LACTB2, IL10RB, NUDT7, NBR1, ZNF526, ALG6,
METTL15, CAMKK2, CARD8, PTER, FSAF1, SYNE3, ZNF221, BRI3BP, PFKP, CERKL, RDH10, FBXO10, RFX5, PEX1, DGKG, KLHL22, EMG1, KIF26B, ATE1, SERPINI2, SLC35B3, ERMAP, DENND2D, MBP, KRABD5,
ZNF557, ONECUT2, CEP19, LRRC37A17P, LPCAT1, OPN3, TIMM9, DNASE1, ZC3H4, KRCC1, TASOR, BRCC3, FLAD1, BACE1, PAFAH2, L3MBTL2, GOLPH3L, LMAN2L, ZKSCAN1, SMARCAL1, DEMA1, SKA3, TCEANC2, GIMAP8, KHNYN,
ZNF76, SLC25A42, GINS1, ST8SIA4, ATP10D, ZNF510, DUSP3, TTLL12, TOR1A, ZNF721, ZNF691, TAF12, ZNF558, SLC35H1, BAZ2B, WDR73, ASF1B, RXFP1, TMCO4, PUS1, SNX19, ZNF607, CENPB, PREB, C22orf46P,
CPSF2, CTNS, ABHD15, TDP1, PYCR3, PLOD1, TECPR2, RING1, C11orf24, FTSJ3, NLRC3, BCL2L13, ENOX2, C19orf48P, ATRIP, TOP3B, ALDH1A3, TMEM192, UACA, KNTC1, TOMM40L, ADCY7, ZNF81, KAT14, KIF24,
FAM86C1P, ARHGAP30, MKNK1, REEP3, OSBPL5, TIPE2, SIPA1L3, CYREN, PPP3CB, PARP4, RFX8, PCYOX1L, ZFP90, TBL2, THEM4, DIXDC1, ZNF252P, AGTRAP, RRP7A, CSTF3, SWI5, TRPM2, LMBRD2, MIS12, HNRNPDL,
LTBR, METTL2B, TRIM66, ANOS1, FAM91A3P, ZNF480, NEMP1, RCSD1, FAM219A, POGLUT3, NOL9, METTL1, STXBP5L, MED11, PMS1, SSH2, ABR, MYO18A, KIAA0319L, TMEM44, ZNF561, ZSCAN29, DNAAF10, METAP1D, LAIR1

Down-regulated or lower (250):
MTX3 FASTKD5 NNAT MICAL3 OSBPL7 ENC1 CALM1 TAB2 RBM12 CD2AP SMAD7 TLE4 RDX C22orf39 ING1 EIF4BP3 SLC25A36 UBL3 ZMAT3 TAF5L DNAJB4 GP6 KRT8P50 BAMBI GSTM1
KIF5B TMPO PLEKHF2 CSNK1E ATP1B1 RFC3 SERTAD1 CEBPG PRPF18 MCL1 CCSAP AHR SMG6 RP11-288H12.3 UBE2Q2 H3C1 RSRP1 MEX3C EZH2 SEMA7A AK3 NFYA ANKHD1 IFRD1 CCNL1
AC024560.3 RBM4 BRD2 MAML1 POLR2A FAM117B MAP3K2 PGGT1B CHD2 KLF4 MTMR3 CHD7 KPNA4 BAG4 AKAP17A MAPRE2 MINDY3 LMNB1 YY1 TMEM65 RND1 SRSF5 RAB33B DFFBP1 HMBOX1
UBE2D1 RP3-522J7.5 SLK PRPF39 BAG3 SESN1 PSPC1 KIF1B CWF19L2 ACVR2A ARK2N PDZD8 RWDD1 ZBTB10 CH507-42P11.8 SUCO RP13-93L13.2 BNIP3L ATP2C1 KCTD9P1 MYLIP CCDC88C SOD2 PPP1R2 KMT2E
ZNF706 LFNG KMT5B DNAJC25 BCLAF1 DCP2 OTUD6B CHML RALGAPA1P1 HNRNPU ATP2B1 PDCD6IPP2 GMFB SH2B1 CPEB4 SDCBP YTHDF3 CD164 C1orf174 CENPC TENT4A LRP12 COX20 NSFP1 CCNT2
LUZP1 UBE2FP1 NT5DC3 CORO1C AKIRIN2 MAPK8 PRDM1 EPC2 GXYLT1 HUS1B TAF9 HNRNPR THAP12 PPP1R12B CLIC4 TERF1 RNPC3 BACH1 TUBGCP3 HOXC10 PPP2CB OTUD3 AFDN ADNP LARP1B
PRKAB2 SLC2A3 ZDHHC20 ADAT3 TNFRSF10D TMEM41B CRY1 FSCN1 CDK17 FAM76B RP11-80H5.5 PRKAA1 MSX2 PCNA NXF1 UBP1 TERF2IP RBM25 CCNL2 RAB11FIP1 NAXD TSLIG3B PNISR FGFR1OP2 TRIB1
PDXDC2P TMOD3 IRF2BP2 SH3GL1P1 ASH1L VEGFA CENPU TP53BP2 WBP11 KHDC4 APLP2 SQLE RBM14 CNOT4 MB21D2 AKAP8L DCUN1D3 SCAF8 GNA13 NSUN5P1 HSP90B2P SLC35A3 OTULIN PPFIA4 MAP4K3
ATF3 LOC100421166 RAF1 GVQW1 CAMSAP1 TVP23C BPNT2 NAP1L4P1 NRIP3 PPM1A SNX5 SPTY2D1 JARID2 ERMP1 TOB1 MEX3B CDC5L TUT4 FBXW7 SLC16A1 CDC40 EPC1 RNF11 POMGNT2 COPS2
FAM156A PAXBP1 RBM15 MED4 CREBBP ISOC1 KAT6A AURKAP1 CPSF6 LRRC58 FRG1CP RNF139 G3BP1 LUC7L3 PRRC2B ZBED6 PML ARF6 PPP2R5A PANX1 ARRDC3 BICD2 ZBTB34 OSBPL8 KAT7
